Organism: Mus musculus
Source: Enrichr library RNAseq Automatic GEO Signatures Mouse
Set type: genes differentially expressed between conditions of a GEO RNA-seq study

Up-regulated or higher (250):
5031439G07Rik, Abca12, Acadm, Acot7, Actb, Actg1, Adamts1, Adsl, Agfg1, Angptl2, Anxa1, Anxa5, Ap3d1, Atp13a2, Atp1b3, Atp5mc3, Rad54l, Bace2, Bdh1, Bhlhe41, Birc5, Bop1, Brca1, Bst2, Calr,
Calu, Caprin1, Ccna2, Ccnb1, Ccnd1, Ccne1, Cct5, Cdc37, Cdc6, Cdk2, Cfl1, Chaf1b, Cited1, Ckap2l, Clta, Cntfr, Cpne4, Creld2, Cryab, Csrp1, Ctsb, Cyb5a, Cyp2j6, Dbi, Dbnl,
Ddb1, Ddx24, Ddx49, Dhx9, Dnajb11, Dpy19l1, Dtnbp1, Dusp3, Dusp4, Eef1a1, Eif3b, Eif3c, Eif3l, Eif4g1, Enho, Enpp2, Eps8, Evc, Fabp5, Fam120a, Fam174b, Fam53b, Fanca, Fen1, Flna,
Flvcr1, Foxk2, Foxm1, Gamt, Gclm, Gfm1, Gjb2, Gm28661, Gm773, Gnai2, Gnl2, Gpc1, Gpnmb, Gsta1, Gys1, H2az1, H2bc4, Hgsnat, Hnrnpa2b1, Hnrnpab, Hsp90ab1, Hspa8, Hsph1, Iars2, Idh2,
Ifit1, Ifit3, Ifitm3, Ikbkb, Immt, Ipo9, Irgm1, Isg15, Itgb3, Kat2a, Kif20a, Klf6, Knstrn, L3mbtl2, Lgals3bp, Lmna, Lrrc59, Manf, Maoa, Mapk8ip1, Mars1, Mbd3, Mcam, Mcm2, Mcm3,
Mcm5, Mcm6, Met, Mgat5, Mgll, Mlana, Mlf2, Mlph, Mrpl10, Mrps6, mt-Co3, mt-Cytb, mt-Nd1, mt-Nd3, Mt2, Mtap, Mthfd1l, Myef2, Myo5a, Nap1l1, Nav2, Ndufs1, Nes, Nme1, Nuf2,
Nup133, Nup85, Oat, Oaz1, Ogdh, Ogfr, Oxct1, Pakap, Parp1, Parp12, Pcna, Pdia4, Pfkp, Pfn1, Pgd, Phb1, Phlda1, Pik3r3, Pkp4, Plagl1, Plekhm1, Plekho1, Plk1, Pmel, Pmpca,
Pold1, Pole, Pomk, Pop1, Ppia, Ppt2, Mbp, Prickle1, Psen2, Psmd8, Ptcd3, Rab38, Racgap1, Rangap1, Rhou, Rnf126, Rpl37a, Rpl6, Rrm1, Rrm2, Scamp1, Scd2, Shmt2, Slc12a7, Slc24a5,
Slc25a3, Slc45a2, Slfn9, Sox10, Sparc, Spg7, Srrt, Srsf1, St3gal1, St3gal6, Sumo3, Synpo, Syt4, Tcf19, Tcirg1, Tcp1, Tecpr1, Tfap2a, Thop1, Timm50, Tjp2, Tk1, Tm4sf1, Tmem176b, Tmpo,
Tmsb10, Top2a, Topbp1, Trib1, Tspan10, Tuba1a, Tuba1b, Tubb3, Tubb5, Tufm, Tyms, Tyr, Tyrp1, Uba1, Ubap1, Uhrf1, Uqcr11, Usp18, Vat1, Vim, Wdr1, Wdr6, Xpnpep1, Zwilch, Zwint

Down-regulated or lower (250):
Fam162a, Gpx1, Pkia, Dlc1, Tgm2, Tnfaip2, Pycr1, Steap1, Avpi1, Gm21092, Prkcq, Pim3, Tjp1, Dgat2, Sf3a1, 2310022B05Rik, Tra2b, Chac1, Tnpo1, BC005537, Eif1, Nopchap1, Lmo4, Gtpbp2, H3f3b,
Timp3, Dglucy, GM9864, Hoxb9, Pcnx1, Acot2, Dmtf1, Stard5, Arap2, Acap2, Vill, H2aj, Fkbp3, BC029722, Ppp2r3a, Larp1b, Angptl6, Slc38a6, C1galt1, Usp9x, Med13l, Sun2, H2-T27, Gadd45a, Ca9,
Cp, Txnip, Pygm, Pdzd8, Nfya, Tcea1, Spopl, Rras, Lims1, Akt3, Btg2, Map1b, Thra, Rb1, Lcorl, Zranb2, Serpinf1, Pgk1, Ctdsp2, Gyg1, Fn1, Tef, Got1, Akr1b7, Ftl1,
Susd6, Tnks, Rab3gap1, Ppp2r2a, Nbeal1, Steap2, Rnf14, Dpf2, Cdsn, Osbpl2, Tspyl1, Mdm4, Cyb5r2, Mcrip1, Amz2, Ltbp4, Vbp1, Poldip3, Ppp1r15a, Strbp, Lama5, Cmtm6, Gsk3b, Gapdh, Nupr1,
Dbp, Ubc, Mtss2, Lsm14a, Slc25a36, Gpi1, Lamc1, Sbf2, Krtcap2, 2610005L07Rik, Purb, Axl, GM10040, Lpin1, Nr1d1, Rraga, Scpep1, Loxl2, Fam135a, Plod2, Rhoq, Trib3, Braf, Sertad2, Riok3,
Nbea, Mtm1, Prkci, Lrrc8d, Pafah1b1, Cyb5r1, Reep6, Sgip1, Arl14ep, Ube2h, Nampt, Col5a3, Zfas1, Nectin2, Smim10l1, Gulp1, Rrm2b, Arl5b, Tlcd5, Rnps1, Bnip3, Actr3, Plod1, Glce, Aldh1l2,
H1f0, Exd2, Ddit3, Ccng1, 4921524J17Rik, Ccni, Tmem87b, Heg1, Gng12, Napb, Eno2, Pign, Csnk2a1, Klc2, Btg1, Slc35f1, Luc7l, Nfil3, Arpc5l, Obscn, Fosl2, Srp54b, Nfe2l1, Rab11fip5, Ern1,
Tead1, Itpripl2, Gid4, Rbpj, Chchd10, Mdfic, Rbm39, Trp53inp1, Thnsl2, Mrpl24, Nr1d2, Cdc42se2, Vegfa, Polr2a, Ghitm, Rhobtb3, Kdm7a, Gm6483, Odc1, Rab11fip2, Ubr5, Atxn7l3b, Lhfpl2, Sema3b, Dennd4a,
Ptgds, Mllt11, Cald1, Naga, Srpk2, Tmem168, Htatip2, Csnk1a1, Phyhd1, Galk1, Snhg16, Atf4, Asns, Wdr31, Pdcd4, AW549877, Klhl24, Picalm, Gnpnat1, P4ha1, Zyg11b, Prkaa2, Smurf2, Kdm5b, Bsg,
Smg1, Notch2, Slc40a1, Serinc3, Mri1, Lrp1, Ddit4, Aldoa, Ak1, Nnmt, Ralgapb, Noct, Ascc2, H2-D1, Ubr4, Akap19, Zc3h14, 6820431F20Rik, Pnpla8, Dnm1, Rpl22l1, Abca13, Zfp346, Limd2, Eid1

Gene list: Defective Cancers Confers B16 GSE119673 1
Study: GSE119673
